Organism: Homo sapiens
Source: Enrichr library LINCS L1000 Chem Pert Consensus Sigs
Set type: genes differentially expressed after treatment with a drug or compound
Resource: https://maayanlab.cloud/sigcom-lincs/#/Download

Up-regulated or higher (249):
AACS, ACACA, ACAT2, ACLY, ACSL1, ACSL3, ACSL4, ADAMTS1, ADIPOR2, ALDOC, ANKRD10, APOD, ARL4C, ARMCX1, ASAH1, ATP6V1B2, AZGP1, BACH1, BBOX1, BHLHE40, BNIP3L, CALML5, CBLB, CCL20, CCN3,
CCNG2, CD164, CD46, CD55, CD9, CDC25B, CEACAM6, CEBPB, CEMIP, CETN2, CHI3L1, CLCN6, CNIH3, CPA3, CRABP2, CRCT1, CRYBG1, CST6, CSTB, CYB5A, CYP1B1, CYP51A1, DBI, DDIT3, DDIT4,
DHCR24, DHCR7, DNAJB9, DOK5, DPYSL2, DUSP4, DUSP5, DUSP6, DYRK3, EBP, ELOVL4, ELOVL5, ELOVL6, EMP1, EMP2, EMP3, ERG28, FABP7, FADS1, FADS2, FAM117A, FAR2, FASN, FDFT1, FDPS,
FGFBP1, FN1, FOXO3, G6PD, GAL, GALNT6, GEM, GNE, GNPDA1, GPNMB, GPX4, GSPT2, GSTA4, HBP1, HERPUD1, HMGA2, HMGCR, HMGCS1, HMOX1, HOMER3, HOPX, HPGD, HS3ST2, HSD17B12, HSD17B7,
HSPA6, IDH1, IDI1, IER3, INHBA, INSIG1, INSIG2, IRS2, JUND, KCNS3, KLK10, KLK11, KLK6, KRT1, LAMP2, LDLR, LEF1, LGALS3, LIPA, LIPG, LPCAT1, LPIN1, LRIG1, LRP8, LSS,
LY96, MAFB, ME1, MGLL, MGP, MICA, MMP1, MREG, MSMO1, MVD, MVK, MYC, NAMPT, NDFIP1, NEFM, NEU1, NFKBIA, NOP10, NPC1, NPC2, NRP1, NSDHL, NUPR1, OAT, PANK3,
PAPSS2, PCYT2, PEG10, PELI1, PGD, PHLDA1, PHLDA2, PIP, PKM, PLA2G15, PLEKHM1, PLPP3, PNMA2, PNP, PNPLA3, PRSS8, PTN, PTPRE, PTX3, QPRT, RAP1GAP, RAPGEF5, RBM47, RDH11, RGS17,
RNMT, RP2, RPS6KA3, RRAGC, RRAGD, S100A11, S100A14, S100A9, SC5D, SCD, SCEL, SCGB1D2, SCGB2A2, SCML1, SDCBP, SERPINB2, SFTPB, SIGLEC15, SLC19A2, SLC1A1, SLC1A3, SLC25A1, SLC29A2, SLC2A3, SLC2A6,
SLC7A8, SLCO4A1, SLCO4C1, SLURP1, SMPDL3A, SPP1, SPRED2, SPRY1, SPRY2, SPRY4, SPTSSA, SQLE, SQSTM1, SRD5A1, SREBF1, SREBF2, SRPX, STX3, TFPI, TFRC, THBS2, TJP2, TKT, TM4SF1, TM7SF2,
TMEM135, TMEM158, TMEM41B, TMEM97, TNC, TNFAIP6, TPP1, TPSAB1, TPSB2, TRIB1, TRIB3, TSC22D3, TUBA1A, UAP1L1, UPP1, VAT1, VEGFA, WASHC4, WBP2, WIPI1, XBP1, ZFP36, ZFP36L1, ZMIZ1

Down-regulated or lower (247):
ABCG1, ABCG2, ACKR3, ACSL5, ACTA2, ACTG2, ADAM28, ADAMDEC1, ADCY7, ADIRF, AGBL5, ALDH1A1, AMIGO2, ANKMY2, ANP32A, ANP32B, APOBEC3G, APOL1, ARAP2, ASH2L, ATP5F1E, AXL, BABAM2, BAG2, BBOF1,
BTBD3, BTG3, CA2, CADM1, CCDC90B, CCL4, CCL5, CCN2, CCT4, CD2, CD38, CD8A, CD96, CDH17, CDKN2C, CEP63, CEP70, CIRBP, CNN1, COL2A1, COL4A5, COL4A6, CP, CPS1, CSE1L,
CSGALNACT1, CTSW, CYP24A1, CYTIP, DAXX, DDB2, DDHD2, DDX3Y, DDX42, DECR1, DHRS3, DIDO1, DKK1, DST, ECI2, EFHC1, EIF5A, EPCAM, ERAP2, ERGIC3, F3, FAIM, FAM107A, FAS, FASTKD1,
FCGBP, FGFR3, FKBP11, FKBP1B, FLNC, FOSB, FXR1, FYB1, GADD45A, GADD45B, GALC, GBP1, GLIPR1, GLT8D1, GNLY, GOLGA8A, GPN1, GPR171, GSDME, GSTM3, GTPBP8, GZMA, GZMB, GZMH, GZMK,
HACD2, HLA-DMB, HLTF, HMGN3, HOXB7, HSPA8, ID1, ID3, IDO1, IFT25, IFT38, IMPA1, ITM2C, JUN, KLRK1, KRR1, KRT13, KRT17, KRT18, KRT7, KRT8, LAMB1, LANCL1, LANCL2, LAPTM4B,
LIMK2, LOXL2, LXN, LY75, MAGEA3, MAGEA6, MAP2K6, MBNL2, MECOM, MET, METTL5, MFAP3L, MS4A12, MSMB, MT1E, MT1F, MT1M, MTIF2, MUC5AC, MXRA5, MYBL1, MYCBP, MYL9, MYRF, NBN,
NCALD, NCAM1, NDRG2, NDUFB5, NEDD9, NUAK1, NUP37, OARD1, ODC1, OGFOD3, P2RY14, PAAF1, PAEP, PALLD, PARL, PBLD, PBX1, PDE4D, PDE8B, PDLIM1, PER2, PFDN4, PFN2, PIGP, PLOD2,
PON2, PRAME, PRF1, PRKACB, PRKCQ, PRKD3, PROM1, PSG5, PTCH1, PTP4A1, PWP1, RARRES1, RBKS, RBM34, RBP1, RCN1, RCN2, RMDN1, RNF167, RPP40, RPS4Y1, RXYLT1, SAMM50, SCRN1, SELENOW,
SEMA3C, SERPINB6, SERPING1, SESN1, SH3BGR, SIDT2, SIK1, SLAMF7, SMAD3, SMURF2, SOX17, SPATA20, SPOP, STAMBP, STAT4, STX18, STX8, SURF1, TAGLN, TAX1BP3, THYN1, TIMM22, TMEM47, TP53, TP53I3,
TPM1, TPM2, TRAM2, TRIAP1, TRIM68, TSPAN13, TSPAN4, TXNIP, UPK1B, UTP14A, VAMP8, VDAC3, VNN1, VOPP1, WDR41, WFDC1, WWP2, ZBTB38, ZEB1, ZFAND1, ZIC1, ZMAT3

Gene list: Trifluoperazine
